Gene list: AE-04-SN76_0.1uM
Species: Homo sapiens
Database: Harmonizome dataset NIBR DRUG-seq U2OS MoA Box Gene Expression Profiles
Description: Dose=0.1uM, Palbociclib, CDK4 Inhibitors;CDK6 Inhibitors targeting CDK4, CDK6 (Novartis, 5330286)
Link: https://pubchem.ncbi.nlm.nih.gov/compound/5330286
Set type: drug perturbation
Association: gene-drug perturbation associations by differential expression of gene following drug perturbation
Measurement: gene expression by RNA-seq

Increased expression (8):
CCND2 PMEPA1 CLPTM1L MXD4 CCND1 ZNF761 FRMD6 SNRPN

Decreased expression (35):
PIF1, TUBB4B, CDKN3, CDC20, RRM2, AURKB, BIRC5, TROAP, CCNB1, CENPM, TACC3, CCNB2, STMN1, TUBA1B, UBE2C, TOP2A, DTYMK, KIF2C, KIF20A, CSE1L, CENPF, CDCA3, ANP32B, KNSTRN, HSPA1A,
DHRS2, PHF19, PARP2, XPO1, KPNA2, PTTG1, PBK, PIMREG, SIVA1, TUBB
